Organism: Homo sapiens
Source: CM4AI KOLF21J CRISPRi Gene Perturbation Atlas, Harmonizome

Up-regulated genes (231):
FLVCR1, PLPBP, CIMIP4, GDF9, PLAAT2, EDAR, USP17L2, SFRP2, TTLL2, CRACD, RRP8, NPPA, NXPE2, S100A14, SMIM14, LITAFD, TMEM244, LRRIQ4, IFITM3, CREB3, THPO, GTPBP8, WDR93, ARL5C, PCDHGB2,
SLC35F2, TMPRSS3, CALHM3, CCDC83, FAM240A, GET1, SHISA8, TRA2B, SIGLEC15, MYH13, L2HGDH, LRRN1, FKBP3, SENP7, PLET1, PSENEN, GATA1, F7, JAML, CLEC12A, CCDC102A, TXNDC5, NDUFB7, HS6ST3, CAVIN4,
GPR26, EIF2B2, TBC1D26, SLC5A7, ITM2A, SYNJ1, SLC5A9, TBPL2, SLC44A2, FBXL8, TXLNB, PSD2, ITM2B, FOXD1, PNMA5, PDCD1, IL17B, GOLGA6A, GPR20, CISH, VWC2, STRC, CCDC27, DEFB109B, SF3A1,
KLK11, PNLIPRP3, POPDC2, LRRC25, DLX2, CYP4Z1, CD28, SERPINC1, TNFAIP3, CIMAP1B, PEAK3, CLCC1, OASL, C1orf56, WFDC9, IL16, PI16, CHAC1, OSTC, GPR22, SLC22A7, GRIN2C, CAPZA3, HES2, ALG10,
TBC1D19, NKAPD1, ISM2, SLC37A3, MOB4, DQX1, GATA4, SPRR1B, ODAM, RAP1GAP2, TUBB1, MTMR11, SCUBE1, ERH, COX6A2, KRTAP9-3, COX8C, GGTLC2, POU3F2, ST6GALNAC1, ADGRD1, CCR6, OLFM4, ADAM21, MUC19,
P2RX1, WFDC13, MYO7B, CCK, ITGB4, CALHM5, CHAT, BMP3, KCNS1, HECTD1, RTL5, CHRFAM7A, APOBEC3H, EFHB, IL40, TIMP1, LAMTOR3, SERPINE3, CAMK2A, HTR6, PHTF1, FPR1, TEKT2, MS4A6E, IPO4,
CEL, ASNSD1, KCNV1, IMPG2, KLK2, MAP3K19, LRTM3, GRM6, EFCC1, SLC5A10, LSM5, OR2L2, WDR37, GALNT11, CD68, MZT1, C22orf42, CCL27, AQP4, IPO11, MBD3L3, SCG3, GMFG, TRIR, CHST5,
B4GALNT2, S100A10, LDB2, ARID5B, NPPB, ATXN1, ARG1, SLC6A17, MYO1C, RANBP3L, RSPO3, EXOC3L1, ITIH6, DPPA3, GALNTL5, MYEOV, ROR1, C11orf97, PRKD1, LRRC4C, FGL1, KLF2, PCDHA1, TSSK4, DEFB106B,
TEX19, PFKM, OR12D2, SST, RGS11, DGCR6, EXOC3L4, CD8B2, CLDN9, CLRN1, OAZ3, WNT9B, ZMYND15, OPTN, PDHX, CKAP2L, CTAG2, ATP1A4, HIC1, FMO1, COLEC10, KHDC3L, FAM186A, SLC23A3, TCP11,
CNPY1, FPR2, GABARAPL1, SPINT3, ABHD6, SAA2

Silenced gene: PBRM1
